Organism: Homo sapiens
Source: Harmonizome dataset CMAP Signatures of Differentially Expressed Genes for Small Molecules
Set type: small molecule perturbation
Association: gene-small molecule associations by differential expression of gene following small molecule perturbation
Measurement: gene expression by microarray

Increased expression (97):
HDAC5, CDK13, ING4, H2BC21, SLC12A6, FLOT1, PFKFB2, BBC3, SMYD2, PDE4DIP, GFI1, ICA1, PTGIS, LIMK1, NEBL, WSB1, GAS2, TFF2, RAB3GAP2, PLEKHO2, KLHL22, SFI1, TREX1, HEYL, TSPAN2,
SLC7A8, TSNAXIP1, DAGLA, WDR33, SPSB3, YPEL1, TCP11L1, HBP1, H3C2, BNIP3L, OR2B6, STXBP6, S100A13, TXNIP, DLGAP4, CDK19, CHRNA4, SERPINI1, CTC1, PINK1, PBXIP1, HS3ST2, NUP88, C8orf44, ELP6,
WDR19, IRS2, ABCC3, PNRC1, ZNF862, ABCB6, IBSP, APOLD1, SMAD3, PTP4A3, PLD1, TTC9, MARF1, PDK2, SMIM14, CYP1A1, LEPR, TAF9B, GPR143, CCNG2, MAP2K5, PARP3, TUBA3C, MUC6, GRB7,
LMO2, SEMA7A, C1QTNF3, MEAK7, NT5DC3, MXD4, KLHL24, SCAPER, GLYR1, H2BC5, MBNL2, LAMP1, WDTC1, ZNF493, STON1, XDH, CTH, SRSF7, H2BC8, EVA1B, NPIPB15, NLRX1

Decreased expression (98):
- WDR4 (WDR4 tRNA N7-guanosine methyltransferase non-catalytic subunit)
- RRS1 (regulator of ribosome synthesis 1)
- TOMM40 (translocase of outer mitochondrial membrane 40)
- TRPC4AP (transient receptor potential cation channel subfamily C member 4 associated protein)
- IPPK (inositol-pentakisphosphate 2-kinase)
- CCNJ (cyclin J)
- LY6D (lymphocyte antigen 6 family member D)
- PGP (phosphoglycolate phosphatase)
- EAF2 (ELL associated factor 2)
- TSSC4 (tumor suppressing subtransferable candidate 4)
- CDR2L (cerebellar degeneration related protein 2 like)
- CCDC86 (coiled-coil domain containing 86)
- PPP4R3B (protein phosphatase 4 regulatory subunit 3B)
- HRAS (HRas proto-oncogene, GTPase)
- PER3 (period circadian regulator 3)
- TMPRSS3 (transmembrane serine protease 3)
- SLC2A6 (solute carrier family 2 member 6)
- AEN (apoptosis enhancing nuclease)
- ERN2 (endoplasmic reticulum to nucleus signaling 2)
- YRDC (yrdC N6-threonylcarbamoyltransferase domain containing)
- KAT2A (lysine acetyltransferase 2A)
- CLDN9 (claudin 9)
- CNP (2',3'-cyclic nucleotide 3' phosphodiesterase)
- CD82 (CD82 molecule)
- PAQR4 (progestin and adipoQ receptor family member 4)
- RNF126P1 (ring finger protein 126 pseudogene 1)
- RAI14 (retinoic acid induced 14)
- ASAP1-IT1 (ASAP1 intronic transcript 1)
- MUC3A (mucin 3A, cell surface associated)
- HTR1E (5-hydroxytryptamine receptor 1E)
- MMP9 (matrix metallopeptidase 9)
- PHLDA2 (pleckstrin homology like domain family A member 2)
- GJA1 (gap junction protein alpha 1)
- PPP6R2 (protein phosphatase 6 regulatory subunit 2)
- POMT2 (protein O-mannosyltransferase 2)
- DLEU2 (deleted in lymphocytic leukemia 2)
- FAM30A (family with sequence similarity 30 member A)
- SULT2B1 (sulfotransferase family 2B member 1)
- DDIT3 (DNA damage inducible transcript 3)
- RBM38 (RNA binding motif protein 38)
- GALNT14 (polypeptide N-acetylgalactosaminyltransferase 14)
- FPGS (folylpolyglutamate synthase)
- HEATR3 (HEAT repeat containing 3)
- NSD1 (nuclear receptor binding SET domain protein 1)
- GEMIN8 (gem nuclear organelle associated protein 8)
- BHLHE41 (basic helix-loop-helix family member e41)
- DDX31 (DEAD-box helicase 31)
- CORO1A (coronin 1A)
- ETS2 (ETS proto-oncogene 2, transcription factor)
- SLC68A1 (solute carrier family 68 member 1)
- SYBU (syntabulin)
- AMPD2 (adenosine monophosphate deaminase 2)
- P2RY2 (purinergic receptor P2Y2)
- SLC12A9 (solute carrier family 12 member 9)
- AHDC1 (AT-hook DNA binding motif containing 1)
- KLC2 (kinesin light chain 2)
- RAD54L2 (RAD54 like 2)
- PCYT2 (phosphate cytidylyltransferase 2, ethanolamine)
- TMEM120B (transmembrane protein 120B)
- IFRD1 (interferon related developmental regulator 1)
- UBIAD1 (UbiA prenyltransferase domain containing 1)
- FARSA (phenylalanyl-tRNA synthetase subunit alpha)
- SLC4A2 (solute carrier family 4 member 2)
- CHAC1 (ChaC glutathione specific gamma-glutamylcyclotransferase 1)
- PARP12 (poly(ADP-ribose) polymerase family member 12)
- CGREF1 (cell growth regulator with EF-hand domain 1)
- RPAP1 (RNA polymerase II associated protein 1)
- SLC39A14 (solute carrier family 39 member 14)
- S100A9 (S100 calcium binding protein A9)
- PDZK1 (PDZ domain containing 1)
- TRMT2A (tRNA methyltransferase 2A)
- ZNF787 (zinc finger protein 787)
- IL17RB (interleukin 17 receptor B)
- COPS7B (COP9 signalosome subunit 7B)
- CEBPA (CCAAT enhancer binding protein alpha)
- TRMU (tRNA mitochondrial 2-thiouridylase)
- KCNF1 (potassium voltage-gated channel modifier subfamily F member 1)
- C9orf40 (chromosome 9 open reading frame 40)
- LRFN4 (leucine rich repeat and fibronectin type III domain containing 4)
- PLEKHO1 (pleckstrin homology domain containing O1)
- P2RY6 (pyrimidinergic receptor P2Y6)
- CCND3 (cyclin D3)
- KREMEN2 (kringle containing transmembrane protein 2)
- URB2 (URB2 ribosome biogenesis homolog)
- SGK1 (serum/glucocorticoid regulated kinase 1)
- GAMT (guanidinoacetate N-methyltransferase)
- CLCN2 (chloride voltage-gated channel 2)
- PGBD5 (piggyBac transposable element derived 5)
- SPHK1 (sphingosine kinase 1)
- ADORA2B (adenosine A2b receptor)
- STEAP3 (STEAP3 metalloreductase)
- SLC25A22 (solute carrier family 25 member 22)
- MAGOHB (mago homolog B, exon junction complex subunit)
- MSX1 (msh homeobox 1)
- ALS2CL (ALS2 C-terminal like)
- HOXA4 (homeobox A4)
- CDC25A (cell division cycle 25A)
- CCNO (cyclin O)

Gene set: LY-294002-5224
